# CHUK

Organism: Homo sapiens
Source: Harmonizome dataset LINCS L1000 CMAP CRISPR Knockout Consensus Signatures
Set type: gene perturbation
Association: gene-gene associations by differential expression of gene A following perturbation of gene B
Measurement: gene expression by L1000 assay

conserved helix-loop-helix ubiquitous kinase. This gene encodes a member of the serine/threonine protein kinase family. The encoded protein, a component of a cytokine-activated protein complex that is an inhibitor of the essential transcription factor NF-kappa-B complex, phosphorylates sites that trigger the degradation of the inhibitor via the ubiquination pathway, thereby activating the transcription factor. [provided by RefSeq, Jul 2008] (NCBI Entrez Gene Database, 1147)

Increased expression (249):
AKR1C2, LSM5, AKR1C1, TIMM22, THBS1, SPINK1, PEG10, GNG11, GPNMB, NXN, PLIN1, AKR1C3, SPOCK1, PRKAR2B, ADAM9, TFPI2, TPSAB1, MECOM, FBLN1, CIDEC, ADIPOQ, OSBPL10, MEIS2, REG1A, CARMIL1,
ASPH, ODC1, DYNLL1, EXT1, LDOC1, PLOD2, SST, NUAK1, ABCC1, RRS1, SMC1A, POLR2D, SEC23A, RGS4, L1CAM, EPS8, MAOA, ASPN, ATP2B1, ADIRF, BICC1, PPP1R1A, HSPA1A, ABHD3, SLC25A14,
HTRA1, AKR1B1, AXL, ACKR3, JAG1, GLS, CXCL9, RIPK4, PTGIS, TGFBI, SUPV3L1, STXBP2, BASP1, ROBO1, SH3TC1, CXCL14, JCHAIN, CPE, CD200, VTCN1, COBLL1, RTN1, FST, MAGEA3, ATP2A3,
MIR22HG, LRP8, GCNT3, CD40, CASP2, PHTF2, SGCE, FZD6, GULP1, PFN2, PLN, GREM1, EVI2A, MICAL2, FAM13A, ID1, STK39, CLGN, WSB1, SLC25A24, HES1, SEMA3C, LOXL2, ABCC5, INA,
NR4A2, SLIT2, PDGFC, CMAHP, MDK, SFRP1, CCN3, GADD45A, DCT, APOH, SLC20A1, CBX6, HSPG2, DDX3X, MDFIC, LAMA5, LIMS1, PRKCI, F2RL1, PMP22, BBX, PPP3CA, FADS3, CIDEA, CD55,
WTAP, COMP, NQO1, MITF, CREB1, PLS3, PCP4, AMDHD2, ADH1B, PGRMC2, PPARG, CTSA, SV2B, PTPRM, ATG2A, AMIGO2, MFAP5, DKK1, MYO1B, ARHGAP29, PDE1A, KCNK1, KDM6A, MXRA8, C14orf132,
ANGPTL2, ELN, HMGN3, SLC38A1, SEMA3F, USP3, EGR1, GPX2, IRS1, TBC1D9, RPS27L, IFT57, DNAJA3, ANXA4, ESYT1, CD2AP, FGL2, CHP1, SSB, IPO13, TBL1X, GBE1, CERK, HDAC9, CITED2,
DGKA, CFB, FN1, TSPAN14, STT3A, MMD, NBEA, PFKFB3, CKAP4, CCNA2, PLAAT3, CYP1B1, CCNG2, GAS6, TMEM165, SVEP1, ATP1B3, EFEMP1, NNMT, DEGS1, TMEM164, AKR1B10, ID3, TENT4A, TRABD,
SVIL, HOXD1, TRIM8, SSX1, PLTP, PRB3, NPTX1, IMPA1, G0S2, IDO1, HSPA6, BTBD1, ZC2HC1A, PRELP, UGDH, GNAS, ATP9A, ACAN, CNN3, LGALS2, LAMB1, C21orf91, PDLIM4, MPC2, GSN,
PLEC, PDE10A, SC5D, SERPINB8, NETO2, SCARB2, CALD1, NEDD9, TMEM14B, CD4, FAM171A1, CAPZA2, RIN2, MOXD1, HK2, MYOC, GBA1LP, WDR3, PNPLA2, PMEL, LIMD2, FGFR1, PLXNC1, TIMP3

Decreased expression (250):
FABP7 HOPX LTF MAP7 EIF1AY CHI3L2 NEBL SLC1A1 TCTA RBM34 FBXO11 SLC5A6 SORL1 MYBPC1 IGFBP4 TNFAIP6 AZGP1 MSMO1 OLFM1 SCGB2A2 RNF167 ITM2A NES ALDH5A1 S100P
ANXA6 SPARC IFITM1 S100A7 KLK6 KDM5D GPM6B ACTA1 TFF1 PHLDA1 DLK1 PBX1 PPBP SLC39A8 GPM6A PTPRZ1 IL20RA SRC DIRAS3 PMP2 AKAP7 PDE4B PDZK1 NKX2-2 SH3YL1
ARID4A CLIC3 COL3A1 BAALC SELL MRPS16 NTRK2 LAMP3 GATM SLC22A4 CXCL6 ADO GABRP KRT23 KLRC3 AQP4 SSBP2 OXTR SPINK2 SELENOP RET ANKRD13C-DT TMEM100 KLHL41 SERPINB9
LCK GAL TDO2 PADI2 DDX3Y RAB25 TTN BBOX1 CD59 S100A12 FXYD3 FAM30A TOMM20 IMPDH2 PTHLH SERPINB4 CHI3L1 BEX1 RPS4Y1 S100A14 PRF1 FAM169A TFF3 LDB2 EEF1A2
TMEM176B RGCC FNBP1 SLC2A10 MB GZMB CD99 LINC00623 LYPD3 NFATC3 PLA2G4C SPOCK2 FERMT1 ABLIM1 ID4 RHOH CXCL12 DNAJC12 TARBP1 HBB SPARCL1 MYO1C AQP9 COL1A2 ZIC1
PRKCA TNFAIP2 ALOX5AP COBL CLEC11A MYH3 NKX2-1 MS4A3 CD81 GGPS1 CLIP2 CST7 GZMA RASSF2 HS3ST1 DTNA CLCA2 EDNRB NEFH GRIA2 PRKACA MREG ASCL1 GNLY S100A8
HSD11B1 IRF6 QPCT CXCL5 ACSL6 PEG3 ENPP4 TEAD4 PIP5K1B IFITM2 KLRK1 NDRG2 CYB5R2 KLRF1 KMO NRN1 CCNB1IP1 CA3 ZNF226 GSTT1 HP AQP1 KBTBD11 IL1A AUTS2
FTO UGT2B4 ARHGDIB PLP1 S100A4 PSMB9 DSG1 SH3BGR NRIP3 EGR2 PEX7 MMP10 MYL1 ACYP2 RPS26 CAPN6 CUX2 SLC27A2 TMEM255A TNFSF11 SEPTIN9 HSDL2 KCNN2 TMEM176A SMPX
CSPG5 CLC USP9Y NLGN4X IL2RB IFI44L SLC6A1 MUC5B PLIN3 ACAT2 MYL2 CHMP2A ATP2C2 MAPKAPK5-AS1 TARP LAPTM5 CYP39A1 SLC14A1 DAXX TAPBP USP18 FCGR3B GLUL TNFAIP3 ANOS1
PRKAG1 DSG3 PTN PRR5L TRAF1 SAV1 CACNA2D2 TRAF5 PAH PON3 MACF1 TREM1 CYP4A11 OLIG2 CSRP3 ITM2C DKK2 CALML5 AQP3 AMACR LAT2 CD52 SALL1 FAR2 CYP2J2

Link: https://ncbi.nlm.nih.gov/gene/1147
